LJP005 HS578T 3H-TWS-119-3.33
Homo sapiens, Enrichr library LINCS L1000 Chem Pert

Set type: genes differentially expressed after treatment with a drug or compound
Resource: https://clue.io/

Up-regulated or higher (28):
- ABAT (4-aminobutyrate aminotransferase)
- ABHD2 (abhydrolase domain containing 2, acylglycerol lipase)
- ADAM12 (ADAM metallopeptidase domain 12)
- ASS1 (argininosuccinate synthase 1)
- CHMP4A (charged multivesicular body protein 4A)
- CHN1 (chimerin 1)
- COL10A1 (collagen type X alpha 1 chain)
- COL11A1 (collagen type XI alpha 1 chain)
- CRABP1 (cellular retinoic acid binding protein 1)
- CTSK (cathepsin K)
- CYTL1 (cytokine like 1)
- DDIT4 (DNA damage inducible transcript 4)
- EGFL6 (EGF like domain multiple 6)
- GAS1 (growth arrest specific 1)
- GOLM1 (golgi membrane protein 1)
- GREM1 (gremlin 1, DAN family BMP antagonist)
- IDH1 (isocitrate dehydrogenase (NADP(+)) 1)
- LOX (lysyl oxidase)
- MTSS1 (MTSS I-BAR domain containing 1)
- NLRP2 (NLR family pyrin domain containing 2)
- PBX1 (PBX homeobox 1)
- PIK3R1 (phosphoinositide-3-kinase regulatory subunit 1)
- PSPH (phosphoserine phosphatase)
- RAB31 (RAB31, member RAS oncogene family)
- RAD23B (RAD23 nucleotide excision repair protein B)
- RFX5 (regulatory factor X5)
- RHOBTB3 (Rho related BTB domain containing 3)
- SULF1 (sulfatase 1)

Down-regulated or lower (44):
EREG, EPS8, PHLDA2, ADAMTS1, PRKCH, KRT5, DKK1, CCL2, CHIC2, EDN1, STC1, PLBD1, LAMC2, GAB2, CSTA, SPRY2, MT1E, MET, MT1HL1, ARHGDIB, AREG, GOLT1B, ZW10, TNC, SPP1,
MAFF, BEX1, GARRE1, HSPA2, SPRR3, GLUL, SERPINB2, AUTS2, HMGA2, GAPDH, MGP, SELENOP, LAMA3, PI3, DUSP14, NFKBIA, IER3, KRT6A, TIPARP
